Organism: Rattus norvegicus
Source: Enrichr library TG GATES 2020
Set type: genes differentially expressed in rat or human cells and tissues after a compound
Resource: https://toxico.nibiohn.go.jp/english/

Genes (23):
Anxa3 Arrdc3 Ccr5 Cisd2 Clec4a2 Col4a5 Crot Eri2 Hsd3b7 LOC102546810 Ltbp4 Marveld1 Mme Nlk Osbpl3 Osgin1 Pilra Ppp2r2b RPS4L Slc6a6 Slpi Tcn2 Traf6

Set: 7d GBC
